Ifosfamide-17 mg/kg in Saline-Rat-Liver-1d
Rattus norvegicus, Enrichr library DrugMatrix

Set type: genes differentially expressed in rat or human cells and tissues after a compound
Resource: https://ntp.niehs.nih.gov/drugmatrix/

Up-regulated or higher (356):
Abcc2, Abcc6, Abhd14b, Abhd2, Acaa2, Acadm, Acads, Acly, Acox2, Acp2, Adhfe1, Adprs, Adra2b, Agpat2, Aifm1, Akr1a1, Akr7a3, Akt2, Alas2, Amacr, Ang, Apcs, Apoa1, Apoa2, Apoa5,
Apoc1, Apoe, Arap1, Arf5, Arg1, Arhgef19, Asgr1, Asgr2, Aspg, Atp5f1c, Atp5f1d, Atp5mc2, Atp5mf, Atp5pb, Atp5po, Atp6v0b, Azgp1, Baat, Bsg, Btbd2, C13h1orf115, C1qa, C1qc, C3, C5h1orf210,
C5h1orf50, C9, Ca5a, Calm3, Cavin3, Cbs, Cd1d1, Cd302, Cd74, Cebpa, Cela1, Ces1c, Ces1e, Cfi, Cfl1, Chd4, Churc1, Cideb, Cisd3, Cldn3, Clec4f, Clu, Cnpy3, Cops9, Copz1,
Cox7b, Cpn1, Cpq, Cpt1a, Creg1, Crem, Crym, Csad, Csde1, Csrp1, Ctbp1, Ctdsp1, Cth, Ctsh, Cuta, Cxcl12, Cyp2a2, Cyp2c11, Cyp2c6, Cyp2f4, Cyp3a18, Cyp3a23-3a1, Cyp4f6, Cyp51, Dcxr,
Ddc, Decr1, Desi2, Dhrs3, Dio1, Dnajc12, Dnajc3, Dohh, Dusp3, Ebp, Ebpl, Echs1, Eci3, Eef2, Ei24, Enpep, Ephx1, Erp29, Ethe1, Exosc4, Fabp1, Fabp7, Fads1, Fah, Fahd1,
Fam162a, Fasn, Fbxo7, Fcgrt, Fh, Foxa2, Ftcd, Fth1, Furin, G6pc1, Gabarap, Gadd45gip1, Gamt, Gchfr, Gckr, Gclm, Gjb1, Gls2, Gmppa, Grhpr, Gsta2, Gstm1, Gsta3, Hacd2, Hadh, Hal,
Hand1, Hao2, Hcfc1r1, Helz2, Hexa, Hhex, Hpn, Hsd17b2, Hsd17b6, HSD3B, Icam1, Idi1, Inmt, Inpp5d, Insig2, Isca2, Itih3, Ivd, Khk, Kif2c, Klf9, Pnp, Kynu, Lamp1, Lamp2,
Lamtor1, Lamtor2, Lamtor4, Ldha, Lgals8, Lipc, LOC120101643, LOC302085, Lss, Lypla2, Macrod1, Mag, Maob, Map2k5, Masp2, Mbl1, Med23, Mfn2, Mgat1, Mgat4b, Mgmt, Mgst1, Mif, Mocs1, Mpc1,
Mpp1, Mpst, Mrpl14, Mrpl15, Mrpl17, Mrpl52, Mtor, Mxd4, Myd88, Myh9, Ncln, Ndufa3, Ndufa5, Ndufb7, Ndufb8, Ndufs2, Ndufs7, Ndufv2, Nfib, Nherf1, Ninj1, Nit1, Nit2, Nme2, Nme3,
Npc2, Nr1h3, Nr2f6, Nsdhl, Nt5e, Nudt16l1, Oaf, P4hb, Palmd, Pck1, Pdia3, Pebp1, Pemt, Pgk1, Pgls, Pgrmc1, Pkdcc, Plau, Plekhb1, Plg, Pmpca, Pmvk, Pnrc1, Pon1, Ppif,
Prdx1, Prdx2, Proc, Prph, Psma1, Psma4, Psmb3, Psmb9, Psmc1, Psmd11, Psmd3, Psme1, Psme2, Puf60, Pxmp2, Qprt, R3hdm2, Rab11b, Rbm25l1, Rcl1, Reep6, Retsat, Rex1bd, RGD1565157, Rida,
Rnasek, Rnf10, Rnf5, Rnls, Rnpep, Rpl18, Rpl39, Rpl6, Rps10, Rps11, Rpsa, S100b, Samm50, Scp2, Sdc2, Sdf2l1, Selenbp1, Selenow, Serpina10, Serpina11, Serpina3c, Serpina3m, Serpina3n, Serping1, Sgta,
Shmt2, Sigmar1, Slc10a1, Slc22a1, Slc22a7, Slc25a25, Slc27a2, Slc46a1, Slc4a2, Slc66a2, Slc7a9, Smco4, Sod1, Sod2, Spp2, Stac3, Stard10, Stmp1, Strn4, SULT1C1, Sult1e1, Sumo3, Swi5, Thada, Timm13,
Timm23, Timm8a1, Tmbim6, Tmem176a, Tmem223, Tmem254, Tmem53, Tmt1a, Tob2, Tpcn1, Tpsb2, Tpt1, Trappc6a, Trir, Tsc22d1, Tsku, Tspan12, Tst, Tuba1b, Ube2r2, Ugdh, Vapb, Vps29, Vtn, Wbp2,
Wdr83os, Wfdc2, Wsb2, Xylb, Ypel3

Down-regulated or lower (244):
Rps6, Banf1, Sypl1, Fst, Avpr1a, Mrps23, Acyp1, Phb2, Tars1, Immt, UGT1A6, Rps3a, Pabir1, Prodh1, Esd, Nlgn2, Uba2, Tfrc, Reln, Smim14, Mrps5, Tmed7, Hadhb, Cdc50a, Aox1,
Mrpl16, Fbxw5, Nqo1, Txn1, Selenof, Hspa8, Ccl6, Vmp1, Tyrobp, Tns1, Gbe1, Rps8, Sc5d, Pacc1, LOC685548, Cyp1a2, Chst10, Pigr, Ibsp, Tln2, Mrpl18, Marveld1, Pxmp4, Ephx2, Rrp7a,
Tm9sf2, Adi1, Rsl1d1, Tbca, Uqcrc2, Pkig, Sars1, Nipsnap1, Dalrd3, Rpl23, Pecr, Perp, Rps15, Alb, Mmp2, Bcap31, Hmga2, Sult1a1, Abcb11, Arf4, Adh1c, Rpl12, Mrpl28, CES5, Urod,
Serpind1, Trap1, Snx5, Gnpnat1, Acox1, Btf3, Tmed9, Glyatl2, Popdc2, Faap24, Capn15, Cpb2, Sf3b2, Mat2b, Ldhal1, Bzw1, Bpnt1, Vkorc1, Akr1c14, Sephs2, Pfkfb1, Hprt1, Hp, Ugt2b15, Cope,
Smad5, Cyp17a1, Cisd1, Zfhx4, Depp1, Sert1, Pon2, Hnrnpk, Bckdhb, Slc38a2, Ppp1r3c, Atp13a1, Zfp354a, Osbpl9, Ndufb5, Gars1, Cxxc5, Fahd2a, Rpl10, Pitpnb, Tmem97, Ubl3, Mrpl9, Rbp1, Tacr1,
Acy1, Kcna2, Myo1b, Ugp2, Pfdn5, Mal2, Eef1b2, Ccl22, Hacl1, Diaph1, Sparc, Rpl32, Ca3, Med1, Psma6, Eif2s2, Ubqln1, A2m, Mrps7, Yipf5, Tmem150a, G3bp2, Scn4a, Lage3, Ppa1,
Alcam, Dusp2, Cyp7a1, Ppcs, Tnfaip1, Zfand6, C1qbp, Tm4sf4, Kmo, Psme4, Mogs, Inhbe, Orm1, Gstt3, Acsl4, Pah, Cyp2c22, Emc3, Grpel1, Cdo1, C4bpb, Sdhb, Mtarc1, Sar1b, Sorbs1,
Clcn1, Comt, Uqcrh, Cmbl, Rps19, Nupr1, Polr2i, Alad, Adora3, Ghdc, Sult2a1, Vdac3, Echdc2, Polg2, Mrps33, Fam98a, Cyp2e1, Pgcka1, Tmem256, Kdelr2, Nnt, Rnase4, Mrps35, RGD1561181, Fetub,
Aqp5, Tollip, Haao, Klkb1, Naxd, Gc, Rnf128, Dapk1, Nedd4, Glod5, Mrfap1, Chmp5, Nptxr, Ndufb10, Akap4, Pcbp1, Yipf1, Uox, Hrg, Acsl1, Tram1, Tat, Mgat3, Selenop, Msrb1,
Smpd1, Slc39a8, Stat3, Vrk3, C5l1, Pnpla2, Rpl10a, As3mt, Atp5mc3, Vps51, Lhpp, Arhgef28, Hspe1, Son, Upb1, Gucy1b2, Osgin1, Dus1l, Aif1
